Gene list: Genes Changed In The Heart Of Dox Treated FRDAkd Vs WT Mice At 16 Wk GSE98790
Species: Homo sapiens
Database: Enrichr library HDSigDB Human 2021
Study: GSE98790
Set type: gene signatures collected for Huntington's disease research
Resource: https://www.hdinhd.org/

Genes (879):
NOS3 FSCN1 MRPL55 ALDH1A2 TNFRSF11B PCNT APOBR SRL CEP112 CCL18 CSF1 ANGPTL2 AKAP7 RPL3L PSAT1 MCM5 DCAF4L2 SKAP2 CYTL1 SLC12A7 RGS16 ANLN DTNA RPL38 SH3BP2
BAG6 CYP7B1 LYNX1 PPIC CDK2 MRPS25 MEDAG HRC RENBP ACER3 KLF9 RAMP1 RMND1 SH3KBP1 LYNX1-SLURP2 EIF1AY TCF15 ARMCX2 RETREG2 C1QB MKKS CBFA2T3 SLC11A1 YWHAZ HJV
SLC40A1 RAPGEF4 SELPLG MGLL GDF15 PSKH1 IGF2BP2 AKAP6 RAB15 SLC22A5 CCL15 FXYD5 JAM2 SIGLECL1 PSMD8 COL4A2 LHFPL2 RPL13A ANK1 RDM1 PIK3R1 RDH14 CKM F2R TFRC
PSMD13 MCEE PIP4K2A ABCB8 LY9 CALM3 TOP2A HVCN1 GAA SIRT2 CXCL16 IFITM1 RAN FOS CHSY1 IL15 PCYT2 RTN4 MS4A6E TYMS MYZAP MS4A6A ANXA2 SLC61A1 LRRC20
DNMT3L GNB1 CFP CD59 BIRC5 SYNGR1 CCDC117 NANS STX4 H2AZ1 IGF1 NHLRC1 TLR7 FAH ABHD17C BGN AIF1 GPT DCAF4L1 FEN1 CD300LF PROS1 UBE3B CTNNAL1 IGSF1
CTSZ PGM5 FLT1 EBPL PPA2 SCUBE2 NME1 SLC25A11 TANGO2 FBXO44 SPARC TMEM143 ADAM8 CLEC4A PEX6 DUSP1 KCNV2 PCCA OPA1 FAHD2B LRRC39 PFKP LCP1 EVI2A PTGIS
ANAPC16 YIPF1 LOXL2 IFT81 HFE IL11 ERH C1QTNF4 MREG FLCN CD300LG GAB1 TNNT1 CCN5 ABCC3 CCL8 VMP1 CD68 PAQR9 TPM4 PF4V1 HDAC1 MFN2 FBLN2 ADCY6
ASB13 FSTL1 GMPR VLDLR MYOT CD52 ATP6V1A SRM DENND3 NRN1 CENPA SEC13 CCN4 FCGR3B TXLNB NCF4 ANXA3 CDKN1C FCN2 WLS CH25H TMEM176B ENTPD5 VIM GPX7
BBLN GRSF1 MT1X CD84 OGDH PANX1 FLVCR2 ARHGAP24 EEF1E1 SMTN SLC35B4 ATP6AP2 GUCD1 ADH1C GMPR2 SCN4B PRDX4 LRRC14B HSPA12B DDO IGFBP7 MARCHF6 MFSD1 PRC1 SULT1A3
CCSER2 GPR176 MMP2 CCL7 VAV1 BIN1 PRPF19 ACTR3 MAGED2 PTP4A3 RPS6KA2 CALCOCO1 CD63 KIF22 EMP3 MMP3 PSMA5 ALOX5AP TEF RHOT2 RILPL1 TUBB2B RCSD1 CALM2 LRRC10
RAB7B ARPC5 CDNF RTN2 LPAR1 CYBA TSPO CNST SESN1 MIF4GD CORO1A PPP1R13B TCIRG1 OXLD1 ASB2 TMEM51 E2F1 DRC8 UHRF1 OSMR PAIP2B KLHL6 COG6 IFITM2 SRA1
EFEMP2 FRZB MAVS PITPNC1 PLSCR1 COTL1 ALDH3B1 HK3 PTPN6 IPMK LSP1 LMNA GNL3 PYGM SEPTIN9 TGFBR1 OPLAH PCOLCE SNX7 S100A4 TXNDC5 FHL1 AP5S1 UNC93B1 VSIG4
TMEM82 DPY30 TMC7 CLEC6A TAC1 LSMEM1 PTX3 CASP4 ACSS1 MAT2B PLIN3 REPIN1 TIMP1 TYROBP SMIM8 ASNS OPTN TNC TREM2 H2AC8 FAM111A SRPX2 RRBP1 CACFD1 LPXN
LGALS3 RBPMS SLC1A3 TMEM39A FCGR2A RETSAT AS3MT SPIC HEATR1 BCKDHA RHOC PRPF38A THY1 SNX10 DELE1 NRM SNRK FOLR2 PSMD14 LDHD DEPP1 HTRA1 CXCL2 GCOM1 ADSS1
LRRC57 ALDH4A1 CDH13 RSL24D1 DGCR6L CCL3 ULK2 POLR2J CTSB FKBP11 NUSAP1 CCL4 RGCC RGS10 PLEKHO2 SPG7 PXMP2 NHP2 REEP6 RIC8B AKR7A2 MMP10 UCK2 RAP1B ECHDC2
LAPTM5 LYZ TBXAS1 ANXA2P2 SLA SASH3 TUBB MPV17 UBE2B SH3PXD2B MSN GNB3 TUBB6 ARL11 RRM1 PDK2 PSMB3 BICC1 PA2G4 OSBPL6 ENTPD4 SOX7 ATF4 COL5A1 LY86
LMTK2 MYH7 TNNI3K CTSS ASPSCR1 SLC48A1 INHBA NECTIN3 FNDC5 SOCS2 THG1L ATPAF2 MED16 PGAP2 ATP8B1 ADAMTS2 PRRC1 RAP1GAP2 AKR1B10 LOXL1 ZYX TMEM87A TTC17 NUDT5 SLAMF9
GUSB FXN ABCC9 ZFYVE21 CASP5 FOXRED1 ATG10 SMARCB1 MMAB EGLN1 THA1P CLEC4C DOK3 MUS81 CORO6 CTSK GRB14 CLEC7A ENO1 KCNIP2 CCL3L3 TMOD4 KANK3 ABCC8 MPP1
PRKCB EIF4A1 JUNB APIP SDC3 FCGR2C TUBA1A ADH1A CCR5 PITHD1 OSTC RAB3A H2AC4 RHOBTB2 PCCB PSMA3 GMFG MS4A7 ABHD5 TIMP4 LGALS9 SLC7A5 PFKL OGDHL DGCR6
MT2A AKAP1 CCT3 FBXO21 DYNLL1 MAN2B1 TBC1D10C RAB5A CYFIP2 LHFPL6 TBCD KCNAB2 CSTB ACOT9 CERS2 ITGA5 FCN1 ANO10 ACVR2B COL3A1 DBNL DNAJB2 MLXIPL ACTB PINK1
FBXL22 LITAF PCLAF HSD17B12 FCGR2B LGMN COX6A1 S100A11 LRP12 NDUFS2 GTPBP2 GLIPR2 DPYSL3 CDCA3 MYO1F SNRPD1 OAS1 TSC22D3 MYBPC3 DAB2 MCF2L TGFBR2 CAMK2N1 PF4 SULT1A1
LOX SELENBP1 ETHE1 GRN SSPN KMT5A MFF USP18 COBLL1 MFAP5 GNA12 TECR NUDT18 TMEM97 MAGIX MYH11 EIF4A2 FOLR3 MCC HAUS8 POLR2J3 HMGCS2 ARHGAP30 FAM234A FKBP4
SNN LRPPRC POGLUT1 P2RY6 CDC42 COL16A1 CPEB3 CTPS1 SPHK1 KIZ MNMIP1 USP41P UAP1L1 FMC1 ATE1 CCL4L2 FSD2 SPCS3 BLVRB AKR7L CHPT1 NIPSNAP2 P2RY1 ZFAND2A RAP1BL
MCAM FMC1-LUC7L2 ALDH3B2 ACADS CLEC4D SRD5A3 CD44 FMO1 GNPAT KLHL21 LAT2 SULT1A2 FPGT-TNNI3K EIF6 PRELID1 CCL4L1 ISCA1 OLFML3 PLAC8 ETFDH ALG5 NES MAPK14 SHISA5 NUB1
ICAM1 ACTN1 KLHL24 STAB1 NUAK2 EDNRB RAB32 ARF6 CYP27A1 RAB5C FERMT3 TCEA3 NUDT8 HERPUD1 POMGNT2 SLC35B1 ATP6V1H GADD45G MMP12 ACSL5 SULF1 PBK TMEM42 CDCA4 EIF1AX
DUSP28 CTSC LGALS4 ADGRE1 HNRNPAB ARPC4 MOGS MOB3A FCGR3A NAA35 PERM1 TIPIN CYCS CCL3L1 HMOX1 FAHD2A SLC25A26 SPRYD7 KCNK3 EGR1 CD53 CASP8 IDH3A ASAH1 BMP1
MYLK3 HEXB CXCL1 SCHIP1 MAD2L1 PACSIN3 LGALS9C IVD VASN SERP1 PANK1 COLGALT1 NQO1 SLC2A1 SYNPO2L NPC2 TUBA1B CRYBA4 RAB8B POLR2M ADH1B PFN1 NRROS CISD1 GPNMB
SEC61B SLC25A12 NMRAL1 SDCBP LIMS2 PLD4 COL1A2 CDT1 NPPB TMED4 ASB10 MTOR URAHP GATB DCT CSDE1 SLC25A47 GPX1 EPAS1 PRRC2B FLNA TUBB2A NUTF2 EPS15L1 POLR2J2
C1QA DCAF4 ACY3 STAT3 CCL27 ART4 TIMMDC1 RPN2 PIK3IP1 CD300LD AKR1B15 GASK1B IFITM3 CDK1 PABPC4 PSMC4 RBM38 WBP11 S100A6 KLHL38 DBT OASL2P ESYT1 GZMM VAT1
SPP1 SULT1A4 TPM3 RCAN2 H2AC12 CA4 PLA2G15 ARHGDIB KLK8 C1QC CDR2 SH3BGRL3 AKR7A3 ACSL6 MAPRE2 DOC2GP KLHDC1 MYRIP PHF11 CCL23 MOV10L1 PPM1K IFI30 NNMT PFKM
SPRR1B MRC1 DHDH NUBP1 AMIGO2 ARL6IP1 ENPP1 MTFP1 CA13 DGAT2 CASP1 SVEP1 PDP2 MEOX1 PTBP1 TTLL1 CORO1C FGL2 TMPRSS13 AQP1 MLLT11 MKNK2 CCNB1 TMEM141 STRADB
RCN3 ROM1 LTO1 PLOD3 MYD88 PLA1A HSD17B11 F13A1 CAPG KDELR3 NACC2 IRF5 ARRDC4 HDAC11 H2AC7 MMP14 SIRPB1 SIRPA SUDS3 CDCA7 SORBS1 SOAT1 BCAT1 SLC15A3 SLC25A38
APOE DCAKD MVP PPP2R5C CYTIP SIRPG SIGLEC1 P2RY13 AK2 GCHFR PXYLP1 CMTM8 LXN SOCS3 NFKBIZ IQCJ-SCHIP1 SERPINB6 GATA2 UQCC1 ART5 CDS1 ARHGAP20 EXT1 APBB1 NME3
NCKAP1L SLC46A3 SIGLEC24P TIMM21 ACSS2 FAM76A HSPD1 ESRRB EIF4EBP1 SARAF SNAI1 DPP7 CCL2 ADAMTSL4 CDC20 TMSB10 SPSB1 IVNS1ABP PLIN4 PDE1A LGALS9B CFDP1 EMP1 FITM1 GCLM
PPM1L PAMR1 MSRB2 SPRR1A SH3BGRL ARPC1B ARHGEF19 TLR2 SERPINA3 GSTK1 SLC22A1 GHR FKBP10 CXCL3 TARS3 COL6A1 NOL12 REEP5 LGALS3BP ADPRHL1 LCN2 WBP1L RPS6KA1 HCN2 GLRX
ELOVL1 CLU VCAM1 TMEM204
